Organism: Homo sapiens
Source: Enrichr library RummaGEO DrugPerturbations 2025
Set type: genes differentially expressed after treatment with a drug or compound
Resource: https://rummageo.com/

Up-regulated or higher (481):
ABCA3, ABHD4, ABLIM2, ABLIM3, ABR, ACAA2, ACAP3, ACD, ACVR1, ADAM19, ADAMTS14, ADAMTSL3, ADCY9, AFAP1, AGPAT3, AHNAK2, AHRR, ALDH5A1, ALPP, AMIGO1, AMOTL1, ANKRD1, ANTXR1, ANXA6, APBB1,
APOA1, ARAP3, ARFGAP1, ARHGAP31, ARHGAP9, ARHGEF18, ARHGEF40, ARID5B, ARL8A, ARNT2, ARRB2, ARSA, ARSG, ARSI, ART5, ASAP3, ATG2B, ATP8B2, BACE1, BDNF, BEAN1, BEX4, BFSP1, BICC1, BLVRA,
BMP8B, BMPR2, BOK, C1D, C1orf198, C5orf24, CA12, CACNB3, CADM1, CARD6, CCDC80, CCDC85A, CCDC92, CCN2, CCPG1, CD99L2, CDH24, CDON, CEMIP2, CFH, CGNL1, CILP2, CITED2, CLEC3B, CLMP,
CLSTN1, CLU, COL18A1, COL5A1, COL6A2, COL6A3, COL8A1, COL8A2, CORIN, CPEB4, CPLANE1, CPT1A, CRCT1, CREB3L2, CRISPLD2, CRMP1, CSF2RA, CST3, CTIF, CTSF, CTSZ, CUX1, CXCL12, CYFIP2, CYTL1,
DAB2, DCLK1, DCLK2, DDX60L, DENND2A, DENND5B, DGAT2, DGLUCY, DIP2C, DIRAS1, DISC1, DISP1, DIXDC1, DLGAP4, DNAJB2, DNAJB4, DNAJB5, DNMT3L, DOC2B, DOCK1, DOK7, DRAM1, DRC11, DTX3, DUSP16,
DYNLRB1, DYSF, EDEM2, EDIL3, EFNB3, EGFL7, EN1, ENPP2, EPC1, EPHX1, ERBB4, ERGIC3, ERO1B, ETNK2, EVA1A, EVC, EXOC7, F2R, FAM120B, FAM124A, FAM219B, FAM234A, FAXC, FBLN1, FBN1,
FKBP14, FLRT3, FN1, FNDC1, FNDC4, FOXN3, FOXO6, FTH1, FTL, GAB2, GABARAPL1, GABRQ, GALC, GALNT11, GARRE1, GASK1B, GBA1, GBA2, GGT7, GLIPR2, GLIS3, GLRB, GNAZ, GNB4, GNPTAB,
GNPTG, GNS, GPC2, GPR137B, GPR161, GPSM1, GRIP2, GRN, GSDME, GSG1, GSPT2, GTF2IRD2B, H2AC6, HABP4, HEATR6, HECTD4, HECW1, HEG1, HEXA, HEXD, HGSNAT, HHAT, HLA-E, HOMER3, HOXC13,
HRK, HS6ST1, HTR1D, IFI27, IGF2R, IGFBPL1, ILDR2, INPPL1, INSR, INSYN2B, IQGAP2, ITGB3, ITPR1, JUND, KCNH1, KCNIP1, KDM6B, KIAA0319L, KIAA0930, KIF13A, KLF11, KLF13, L1CAM, LACTB, LAPTM4A,
LAYN, LDB2, LGALS3BP, LGI3, LIMD2, LIX1L, LNX1, LOXL1, LPCAT2, LPIN2, LRFN3, LRRC3, LRRC41, LTBP3, LTBP4, LZTR1, LZTS3, MAFB, MAGED2, MAN2B1, MAP1B, MAP1LC3C, MAPK8IP1, MAPKBP1, MARCHF2,
MARVELD1, MDGA1, MDK, MEDAG, MEGF8, METRNL, MEX3A, MEX3B, MGAT4B, MICAL1, MIMS2, MMP11, MMP16, MOAP1, MOXD1, MPZ, MRC2, MSI1, MSRB3, MTMR10, MTURN, MVB12B, MX2, MXD4, MYLK,
MYO7B, NALF1, NANOS1, NAT8, NATD1, NBEA, NCAPG, NCOA1, NCOR2, NCR3LG1, NCSTN, NEK9, NES, NGF, NIBAN1, NID1, NINJ1, NKIRAS2, NLRP1, NPRL3, NPTXR, NRK, NUMA1, NXN, NYAP2,
ODAD2, OLFML2A, ORAI2, ORMDL3, OSTM1, P3H1, PACS2, PALM, PAPPA, PARD3B, PARP11, PARP3, PCDHB6, PCNX1, PDE4A, PDE4B, PDZD2, PELI1, PGBD5, PGRMC2, PHETA1, PHLDB1, PHOSPHO1, PIK3IP1, PITPNM3,
PKIG, PLA2R1, PLCG1, PLEKHM3, PLEKHO1, PLSCR3, PLXND1, POFUT2, POGLUT2, PON2, POPDC1, POU6F1, PPM1E, PPP1R18, PRDM11, PRDM4, PRKRIP1, PRR5L, PSEN1, PSG8, PTPRE, PTPRS, PXDC1, RAB11FIP3, RAB6B,
RASD2, RASGRF2, RBMS3, RCN3, RENBP, RHOB, RHOBTB1, RHOQ, RNASEK, RNF150, ROBO3, RPS27L, RTL5, SCARF2, SCG5, SCN3B, SDC4, SELENOM, SEMA3E, SEPTIN3, SEPTIN5, SERINC3, SERPINH1, SFTPA2, SGK1,
SH3PXD2B, SH3RF3, SHC2, SIM2, SLC16A12, SLC35E2B, SLC43A1, SLC4A3, SLC5A9, SLC7A7, SLC8B1, SMAD7, SMPD1, SNN, SOCS4, SPEG, SRPX, ST3GAL3, STARD9, STX11, SUSD5, SVIL, SYNPO, TACC2, TBC1D16,
TBKBP1, TEAD2, TECPR2, TEKTIP1, TENM2, TGFB2, TGOLN2, THSD4, THSD7A, TIAM2, TIMP2, TLL1, TLN2, TMBIM4, TMCC2, TMEM115, TMEM117, TMEM170B, TMEM179, TMEM179B, TMEM233, TMEM43, TMEM59L, TMEM63C, TMEM86A,
TMOD2, TNIK, TOLLIP, TP53I11, TP53INP2, TPTEP2-CSNK1E, TRAK2, TRAM1, TRIM29, TRIM56, TRPC4AP, TSC2, TSPAN9, TTBK2, TTC28, TTC33, TTLL1, TTLL7, TTYH3, TUBB4A, UBE2H, UBE3B, UBL3, USP22, VAT1,
VIM, VPS13D, VPS41, VSIR, VSTM2L, WIPI2, WLS, WNK1, WNT11, WNT5A, ZBED3, ZBTB4, ZBTB42, ZBTB46, ZBTB47, ZC3H10, ZC3H7B, ZEB1, ZEB2, ZFHX2, ZFHX4, ZFP41, ZFTA, ZKSCAN8, ZNF316,
ZNF358, ZNF362, ZNF428, ZNF629, ZNF853, ZNFX1

Down-regulated or lower (355):
ABHD10, ABHD11, ACD, ADAP1, ADIPOR2, ADSS2, AGXT, AIF1L, AIFM1, AMMECR1, ANP32A, ANP32B, ANXA7, AREG, ARF3, ARHGAP18, ARHGAP8, ARHGDIB, ARHGEF16, ARL5A, ARPC1A, ARPC2, ARPC3, ATAD5, ATP11B,
ATP5IF1, ATP5PB, BCL10, BNIP3L, BRCC3, BROX, BRWD3, BSPRY, BTC, BZW1, C18orf54, CAB39, CAND1, CASK, CAV2, CBR1, CCNC, CD2AP, CDC27, CDC7, CDT1, CENPK, CENPQ, CEP192, CEP83,
CETN2, CHAF1B, CHMP2B, CHTF8, CIB1, CKS1B, CLIC1, CLK3, CLMB, CMAS, CMSS1, CNOT11, CNOT6, CNOT6L, COBLL1, COQ3, COX6C, COX7B, COX7C, CPM, CRYBG1, CRYBG3, CTNND1, CYB5B, DARS1,
DAZAP1, DBF4, DBI, DCP2, DDIT4, DDX11, DDX39B, DEPDC1, DEPDC1B, DGKE, DHFR, DMKN, DPEP2, DSG2, DTL, ECT2, EGLN3, EIF3M, EIF4H, ELOVL6, ELOVL7, EME1, EPCAM, ERCC6L, EREG,
ERI2, ERMP1, ERO1A, ESRP2, ETFA, EVPL, EXOSC8, FAM107B, FAM111A, FAM111B, FAM162A, FANCD2, FANCI, FANCM, FDFT1, FGD6, FGFBP1, FIP1L1, FIRRM, FRG1, FXYD5, G2E3, GALNT15, GALNT3, GGCT,
GINS2, GINS4, GK5, GMPS, GNPDA1, GNPNAT1, GPD2, GSTCD, GTF3C3, GYG1, H2AZ1, HASPIN, HAUS1, HAX1, HDGF, HELLS, HMCES, HMGB1, HMGB3, HMGN1, HMMR, HNRNPC, HNRNPD, HNRNPH2, HNRNPUL2,
HOOK2, HPRT1, HSD17B12, HSD17B7, HSP90B1, IDH1, IFT57, IL10RB, INSIG1, INSIG2, IPO8, IREB2, ITGA6, ITGB3BP, KIAA1671, KICS2, KIF2A, KIF4A, LAPTM4B, LAS1L, LDHA, LGALSL, LIPG, LMNB1, LRRCC1,
LRRN4, LSM4, LYPLA1, MACROH2A1, MAD2L1, MAGEB2, MAL2, MANF, MAP2K1, MAP3K21, MBD4, MCC, MCCC2, MED12, METAP1, MMD, MPP7, MRPL9, MRPS15, MSMO1, MST1R, MTARC1, MTFR1, MYCBP, NCAPG,
NFIA, NIF3L1, NIT2, NRDC, NSD2, NSDHL, NSF, NTAQ1, NUDCD2, NUP37, NXT2, OAZ1, OIP5, ORC6, OSBP, OSBPL10, PABIR2, PAICS, PAIP2, PARL, PDCD10, PDIA3, PDIA6, PDLIM2, PGAM4,
PGK1, PGM1, PGRMC1, PHIP, PI4K2B, PKM, PKP3, PLS1, POLD3, POLK, POLR1A, POU2F1, PPP1R13L, PPP2R2A, PRIM1, PRIM2, PRKAA1, PRPS2, PRR13, PRTFDC1, PSIP1, PSMA1, PSMA4, PSMD10, PSMD14,
PSME2, PTER, PTGES3, PTMA, RAD23B, RADX, RALB, RBBP7, RDH11, RELCH, REXO2, RFC2, RFC4, RFC5, RPA3, RPE, RPL39L, RRM1, RUMY4, SC5D, SCD, SDHAF3, SEC61G, SEM1, SEMA4D,
SET, SETD5, SH3D19, SHCBP1, SIGIRR, SKA2, SLC19A1, SLC25A15, SLC25A2, SLC25A5, SLC44A1, SLCO1B3, SMC4, SNAI1, SNX2, SORD, SPIN4, SRP9, SRSF9, SSRP1, STAG2, STAMBP, STARD4, STK24, STK26,
STRN, STYXL1, SUCLG1, SUDS3, SUMO1, SYNGAP1, TASP1, TBC1D30, TCEA1, TCERG1, TCF7L2, TDRKH, TERF1, TFG, THOC2, THOC3, TICRR, TMEM107, TMEM154, TMEM41B, TMEM87A, TMEM87B, TMPO, TMSB10, TOPBP1,
TPD52, TPGS2, TPI1, TRIT1, TRNAU1AP, TXN2, TXNDC17, U2SURP, UACA, UBE2E3, UCHL3, UGP2, USP13, VARS2, VBP1, WDHD1, XRCC2, XRCC4, YBX1, ZDHHC20, ZFAND6, ZGRF1, ZNF107, ZNF121, ZNF257,
ZNF28, ZNF280C, ZNF43, ZNF654, ZNF680

Gene set: GSE193258,GSE193259 9 V 4 OSIMERTINIB HUMAN
Study: GSE193258, GSE193259
